Organism: Homo sapiens
Source: Enrichr library LINCS L1000 Chem Pert
Set type: genes differentially expressed after treatment with a drug or compound
Resource: https://clue.io/

Up-regulated or higher (132):
AASS, ABCA5, ACAP1, ACTL7B, ACTL8, ADAMTS7, ADCYAP1, AGO2, AKIRIN2-AS1, AKR1A1, AMDHD2, ANKRD12, APOO, AQP1, ARF4, ARHGAP28, ARID5B, ARIH1, ARRB2, ATG12, ATP2B1, ATRX, BAHCC1, BHLHE40, BIN1,
BTN2A2, C11orf71, C1orf54, C1QA, C2CD2L, C8A, CACNG4, CACNG5, CALU, CARMIL1, CASKIN2, CCDC59, CCL18, CCND2, CD44, CD81, CEP104, CFH, CHD8, CINP, CLN3, COL10A1, COL11A1, COL1A1, CR2,
CSF3R, CSNK2A1, CTDSP2, CTRL, CYP51A1, DDX28, DDX5, DENND1C, DGCR11, DNAH6, DPM2, DTNA, DYRK2, ECH1, ELF5, EP300, EPS8L1, F3, FAM234B, FBXW10B, FOXF1, GFAP, GPR107, GPR137, GTF2E2,
H2BC4, HNF4G, HOMER2, HOXA1, HTATSF1, HUS1, IL16, IQGAP1, ITCH, ITGA2B, ITGB2, JPT2, KCNK1, KIRREL1, KNL1, LAMP5, LAP3, LHPP, MBNL1, NEMP1, NOP14-AS1, NOTCH1, NPR2, NPR3, NR0B1,
NR0B2, NUDT21, ODAD2, PAGR1, PKP3, PNP, PPAN, PPP2R5A, PPP2R5B, PPP2R5C, PRCP, PRKG1, PTPRC, PTPRF, RACGAP1, RAD50, REG1CP, RENBP, SFI1, SFN, SLC30A3, SMYD3, SPAG7, SPDL1, STUM,
TAF1A, TBC1D1, TLCD3A, TSKU, UTP14A, XK, ZKSCAN5

Down-regulated or lower (101):
ACAA1, ADM, AFM, AGER, AGPAT1, AIF1, AK2, ANKRD2, ARNT, ASB4, BEX4, BLMH, C6orf120, CAPZB, CASP1, CASP10, CCHCR1, CCNB2, CDK1, CEMP1, CENPC, CLN5, COL18A1, COL19A1, COPB2,
CPA4, CSNK1A1, CTSD, CTSE, CYP2E1, CYP2W1, DDR1, DGCR6L, DICER1, DOCK6, EML3, ERG28, ETAA1, FHL1, FLII, FOXG1, GABPB1-IT1, GABRP, GAL, GFI1, GJB3, GNRHR, H2BC8, HFE, HS3ST3A1,
HTR3A, HTT, IGFBP3, IL1B, IL6ST, IPO13, JMJD7, KCNQ4, LHX1, LPGAT1, LRP10, MNAT1, MPC2, NET1, NHLRC2, NPAS2, NPEPL1, NRAS, NT5DC2, PAK6, PCM1, PIP4K2A, POLR1HASP, PPIG, PPP1R14B,
PPP1R16B, PRDM14, PSG3, PSMB10, REEP4, RPL18, RREB1, TAT, TIAM1, TMEM248, TRIB3, TRPM3, WASHC4, ZNF586, ZNF839, ZNF84, ZNF93, ZNHIT1, ZNRF4, ZP2, ZPBP, ZRSR2, ZSCAN12, ZSCAN16, ZYX,
ZZEF1

Gene list: CPC018 MCF7 6H-cymarin-10.0
